Organism: Homo sapiens
Source: Enrichr library Sciplex Drug Perturbation Signatures 2025
Set type: genes differentially expressed after treatment with a drug or compound
Resource: https://jaspar.elixir.no/

Up-regulated or higher (498):
AAK1, AAMDC, ABCA3, ABCB9, ABHD3, ABHD5, ACER3, ACTG1, ACTR3, ACTR3C, ACVR1, ACVR1B, ADAMTS14, ADAMTS6, ADGRB3, ADGRL1, ADGRV1, AFF1, AGPAT4, AHCYL2, AHI1, AKT3, ALDH1A2, ALPK1, ALS2,
ANKIB1, ANO10, ANTXR2, ANXA4, AP1S2, APLP2, ARHGAP35, ARHGAP6, ARHGEF3, ARID4B, ARID5B, ARL15, ARL8B, ARMC9, ARPC5, ASAH1, ASPH, ATG2A, ATG5, ATP1A4, ATP1B3, ATP2B1, ATP6V0D1, ATP6V1A, ATP6V1H,
ATP8B2, BACH2, BAZ2A, BBS9, BCL2L1, BCL6, BICD1, BMP2K, BMPR2, BORCS5, BSG, BTBD9, C1D, CA8, CALCOCO2, CALU, CAMKMT, CAPZA2, CAPZB, CASTOR2, CCDC88A, CCM2, CCND3, CCSER2, CD164,
CD44, CDC42BPA, CDC42SE2, CDK19, CDK8, CELF2, CENPF, CFAP161, CFAP299, CHKA, CHPT1, CHST11, CLCN5, CLINT1, CLIP2, CLSTN1, CLTCL1, CLYBL, CNOT8, COA1, COG5, COL1A1, COL1A2, COL26A1, COPA,
CORO1C, COX6A1, CPEB4, CPPED1, CREB3L2, CSMD1, CSNK1G3, CSPP1, CTNND1, CTSB, CYSTM1, DCP2, DDX50, DDX60L, DENND4A, DFFA, DHTKD1, DIPK1A, DMD, DMXL2, DNAJC1, DNM1, DOCK4, DOCK9, DYNC2I1,
ECE1, EDEM3, EEF2, EIF4EBP2, ELAPOR2, ELF2, ELL2, ELOVL6, EML4, EPB41, EPB41L2, EPHB6, EPRS1, ERC1, ERI1, ERO1B, ERV3-1, ETV6, EVI5, EXOC6, EXOC6B, EXT1, EXT2, FAM117A, FAM178B,
FAM184A, FAM222B, FANCC, FBXL18, FBXL2, FBXL20, FBXO11, FBXO46, FBXW7, FBXW8, FLNA, FLNB, FN1, FRYL, FTO, GAD1, GAK, GAPDH, GATAD2B, GCLM, GIPC1, GMCL1, GMPR, GOLGB1, GOLIM4,
GOLM2, GOPC, GPR107, GSE1, GSN, GTF3C1, GULP1, GYPB, GYPE, H1-2, H2BC15, H2BC8, H3C12, H4C8, HBA2, HBG1, HEPH, HERC1, HIP1, HLTF, HNRNPA2B1, HOMER2, HPS5, HS2ST1, HSDL2,
HSPA4, HSPG2, HYCC1, HYCC2, IGF2BP3, IL1R1, IL6ST, INTS6, IRF2BP2, IRF2BPL, ISG20L2, ITPR1, ITPR2, ITSN1, IWS1, JAK1, JARID2, KCNH8, KDM3A, KDM5B, KDM7A, KIAA0513, KIAA1328, KIF13B, KIF1B,
KIF3B, KIZ, KLHL24, KLHL7, KMT2C, KMT2E, KRT18, KRT8, KRTAP11-1, KTN1, KYAT1, LAMP2, LAPTM4B, LCORL, LGALS1, LNPEP, LRP12, LRRC4B, LTBP1, MACO1, MADD, MAGI3, MAN1A1, MAN1A2, MAP3K1,
MAPKAPK2, MAPRE2, MARCHF9, MBD5, MBNL1, MBNL2, MBOAT2, MECP2, MED15, MEF2A, MEF2C, MGAT5, MIA3, MICAL2, MICU1, MITF, MOB1B, MPP2, MPRIP, MPZL1, MROH1, MRTFA, MTPN, MYB, MYCBP2,
MYL12B, MYLIP, MYO9A, NAF1, NAV1, NCOA4, NDUFV3, NEMF, NES, NFE2, NLK, NME7, NMT2, NOSTRIN, NPL, NPRL3, NUMB, OAT, OAZ1, OGA, ORAI2, OSBPL2, OSBPL6, OSBPL8, OXNAD1,
PABPC1, PARVB, PDLIM5, PDLIM7, PDZD8, PEAK1, PHF21A, PHF8, PHTF1, PHTF2, PI4KA, PICALM, PJA2, PKM, PLCL1, PLD3, PLEKHM3, PNPLA8, PPCDC, PPFIA1, PPM1E, PPM1H, PPP1R12B, PPP3CA, PREPL,
PRKACB, PRKCB, PRKN, PTPRJ, PURA, QTMAN, R3HDM2, RAB11FIP3, RAB1A, RAB8B, RABGAP1L, RAD51B, RAI14, RALGAPA2, RANBP2, RAPGEF2, RARS1, RB1CC1, RCSD1, RECQL, RELN, RERE, RERG, RFX2, RGS20,
RHCE, RHOBTB3, RIOK3, RIPOR3, RNF10, RNF138, RNF144A, RNF168, ROBO2, RPL12, RPL13A, RPL18, RPLP1, RPRD1A, RPS24, RRBP1, RTN4, RTTN, RUNX1, RYR1, SAMD8, SAMSN1, SART3, SCAND3, SDCCAG8,
SERPINA2, SERPINE1, SESN2, SFMBT2, SFTPA2, SIK3, SIPA1L3, SLC10A7, SLC13A3, SLC22A23, SLC23A1, SLC25A16, SLC25A20, SLC25A37, SLC27A1, SLC27A2, SLC30A6, SLC30A9, SLC35E3, SLC44A5, SLC7A8, SLC9A8, SLCO2B1, SMU1, SND1,
SORBS1, SORCS1, SPAG9, SPATA17, SPG7, SPTAN1, SPTBN1, SQSTM1, SSBP2, SSH1, ST6GAL1, STAM, STARD9, STIM1, STIM2, STK17B, STK38, STON2, STRBP, STYXL1, SUGCT, SWI5, SYDE2, SYNJ2, SYP,
TACC1, TALDO1, TARS2, TASP1, TAX1BP1, TBC1D15, TBC1D5, TEAD1, TEX15, TEX9, TM9SF3, TMEM164, TMOD1, TMTC2, TNFAIP8, TNFRSF10B, TNFRSF1B, TNIK, TNKS2, TNRC6B, TOM1L2, TOP1, TOR1AIP2, TP63, TRAK1,
TRAPPC9, TRIM27, TRIP12, TRPS1, TSPAN5, TUBA1C, TUSC3, TXNRD1, TYW1B, UBE2B, UBE2H, UBE4A, UBXN4, ULK4, USP15, USP25, USP49, USP6NL, USP9X, UVRAG, VAC14, VCL, VEZT, VIM, VPS13B,
VPS13D, WDR26, WDR37, WDR44, XPR1, XRRA1, ZC3HAV1, ZCCHC17, ZEB2, ZER1, ZFAND3, ZFC3H1, ZHX1, ZMYM5, ZNF347, ZNF367, ZNF609, ZNF627, ZNF655, ZNFX1, ZSWIM6, ZSWIM8, ZYG11B

Down-regulated or lower (499):
ELOVL5, DIP2B, RTN3, ARHGAP21, ASH1L, GPATCH4, ATP2A2, APTX, UBA2, MEIOB, NT5C3A, ABCC1, SET, ANGPT1, GAB2, KIF2A, SUZ12, TPST2, PRKDC, XRCC6, PTPRA, SMARCA4, PHACTR4, RASA2, NAA25,
SREBF2, KLHDC10, WDR33, TFRC, NOL9, CPED1, DBF4, LRRC8B, RBM6, STAG2, CAPZA1, TCF12, TMEM267, SCLT1, HADHA, PPP1R9B, CAPRIN1, CHD1L, UBR5, MKI67, NOP58, PSMA1, USP32, DDX56, IDI1,
ST3GAL3, HMBOX1, PDSS2, KNL1, PTPRB, TBL1X, NUDC, CTBP2, HSPA5, PDIA4, ATXN7L1, ABL1, PMEPA1, TSC22D2, EEA1, ATAD2B, RPN2, AIG1, FNDC3B, TIAM2, ANKRD17, PDIA6, GALNT15, ATXN2, WNT5B,
PRAME, GALNT5, GDA, OXSR1, PPIL2, KIF2C, ANK1, ZCCHC7, G3BP1, PPA1, PDS5A, MAP3K20, GART, PPP4R1, NUP214, RBM39, CCAR1, NBAS, BRCA1, EIF4G2, OSBPL3, MARCHF6, CHD1, GNA12, ENO1,
CLIP1, OGDH, PBRM1, SCN9A, MMS22L, HNRNPR, EZR, ZDHHC14, NSRP1, BRIP1, HIPK2, SLC19A1, NAE1, TPR, USP45, EIF4G3, NCAPG2, KCNQ5, AGPAT5, LEPROT, USP34, MSH3, XPO1, NSD1, AK1,
TMEM41A, PDIA3, GLYR1, POTEF, EVL, YES1, DNAJC5, RRP36, CTSC, FUS, PPIB, CDKAL1, CUL1, HP1BP3, MCCC1, DRC8, CNKSR3, ARID1B, CELF1, SNX4, NCOA3, SMARCC1, H3-3B, BCAT1, MLXIP,
PUS7, SUPT3H, URB1, PRP4K, WTAP, MAP4K3, HIBADH, NUP107, MUSK, LARP1B, FDFT1, MED13, TTC7B, HSP90AA1, MTOR, GNAQ, NR3C1, CMSS1, ANKRD11, IMMP2L, ALG13, IARS1, PDE3B, SLC25A12, DNAJC7,
CBX5, TASOR2, ESYT1, KANSL1, HMGCS1, NUP160, MTX2, DYRK1A, TFPI, HLCS, MRPS27, SZRD1, SENP6, UBE3C, PPM1G, PSMD5, TET1, NSUN4, EIF2B3, PTBP2, GEN1, MTG2, JAK2, CRKL, PLCD1,
FANCA, PRRC2B, NMU, PUM1, PARK7, LUC7L, CYB561, TAOK1, EIF3B, PSMB5, ECPAS, CTCF, EYA3, NOL10, THADA, ITCH, BMPR1A, MCM4, SUSD1, PPP6R3, DLG1, PACS1, TTC27, MCPH1, RSRC1,
MLLT10, DYNC1LI2, SNRNP40, RAP1B, TCF25, LRIF1, MYO19, DDI2, E2F3, ACSS2, FAM171A1, KATNBL1, GPBP1L1, ARHGAP24, CHD8, USP47, FDPS, KAT6A, GPC5, HSPA9, MEIS2, FAF1, MPHOSPH9, WWOX, ZFYVE9,
SLC7A6, REEP3, PTH2R, ZNF292, DNA2, PDE8A, WASF2, DNAH14, ACTR2, SLC25A1, SCAI, TPX2, CFH, SMYD3, PHC3, HSP90B1, EHMT1, ENPP3, KDM3B, ABHD12, HBG2, DIAPH1, GGA2, TUBB, TRAP1,
COMT, SSR1, TNPO2, ZBTB35, RNF111, MAPK6, ABCC4, SERF2, AVL9, HSPD1, PANK3, NSD2, JUP, UBR4, CDC45, PTPRC, FBXO42, DCAKD, INSIG1, POM121C, UBE2I, REV3L, BRAF, ZNF207, EIF3A,
PCSK6, SETD2, LIN28B, AGAP1, HNRNPA3, THSD4, ATG7, TSEN2, TRPC4AP, SPIDR, PRKAR2B, PTMA, PRKCSH, ESRRB, CBFA2T3, AARS1, SRSF4, P2RX1, PIEZO1, GBE1, YWHAG, PHGDH, SLC25A21, NUP98, ARID1A,
DGCR2, CANX, UBE4B, WSB1, DNAJC9, SLC3A2, NSUN2, GSPT1, TRA2A, ITFG1, PRKAR1B, AOPEP, BSDC1, TMEM87A, TTC28, MRPS18B, EGLN1, ZNF106, LARS2, MSI2, FAM13A, HSP90AB1, SCAF11, NCAM2, BTBD7,
STRIP2, GOLPH3L, MTDH, GATAD2A, ATP5F1B, SCD, SERBP1, SMIM44, PSMD14, STEAP1B, ATAD3A, SNX14, NEDD4, IGF2BP1, CAB39, LMBR1, PKN2, ELP3, DNM2, GTF2I, EIF4G1, SHPRH, YARS1, GATD1, ANP32B,
NUCKS1, ARID2, CNTNAP2, BCR, ACTN4, XPO5, GAPVD1, LARP4, HDLBP, SLC38A1, RNASE3, FNBP4, ARHGAP11B, TRIM56, POLE, MACF1, NPM1, SGMS1, STK24, JMJD1C, RBMX, STAT5A, FAF2, TOX4, YWHAE,
MARCHF3, LDLR, LRCH3, RCOR1, PHF19, KIF15, GNGT1, MKLN1, DARS1, DOCK8, SLC20A2, RPAP2, CSE1L, NUP210, UBAC1, FOXP1, AGPAT3, PTPN7, PPP6R2, ABO, CHD9, FGF13, RAB3GAP1, DDX17, SUGP2,
NF1, ADCY7, TSPAN14, BPTF, BAZ2B, TUBA1B, ENOSF1, PCDH9, GOSR1, ADNP, EPS15, RDH11, FHIT, UTP20, MANBA, SRRM2, CLASP2, SLTM, NIPA1, ABHD2, MAP4, TMEM116, MZT2A, ASCC1, AGPS,
PIGU, MTHFD1L, FAM193A, HEATR1, AFG2A, COX5A, TRRAP, PSME3IP1, BAZ1A, NFIA, SOS1, SLC6A6, ZMYND8, KAZN, ZMYM4, MTRFR, KPNB1, MACROH2A1, METTL15, CSNK2A2, MYO9B, UBE2K, RAB11FIP1, NIBAN1, SFSWAP,
DCAF6, PIP5K1C, MAP3K5, HDAC8, LIN9, RSL1D1, RBM15, WWC2, SRRM1, CYRIB, EMP3, WARS1, PPP2CB, SMG1, NOL4L, COASY, ACACA, ICA1, HNRNPU, CUX1, TMEM209, RSF1, NFATC2IP, ZZZ3

Gene list: K562 CUDC-101 1ΜM 24H
